Organism: Homo sapiens
Source: Harmonizome dataset LINCS L1000 CMAP Chemical Perturbation Consensus Signatures
Set type: small molecule perturbation
Association: gene-small molecule associations by differential expression of gene following small molecule perturbation
Measurement: gene expression by L1000 assay

Increased expression (3):
CASP10, CASK, UNC13A

Set: hexestrol
A stilbenoid that has formula C18H22O2. (Chemical Entities of Biological Interest Ontology, CHEBI_31669)
